Organism: Homo sapiens
Source: Enrichr library MCF7 Perturbations from GEO
Set type: genes differentially expressed in MCF7 cells after a perturbation
Resource: http://www.ncbi.nlm.nih.gov/geo/

Up-regulated or higher (331):
A2M, ABCA5, ABCC1, ABHD2, ACKR3, ACSF2, AGRP, AHNAK, ALCAM, ANKRD28, ANKRD46, ANKZF1, APOBEC2, ARAP1, ARHGEF18, ARHGEF2, ASB13, ASXL2, ATAD2B, AZGP1, B3GAT1, BDH2, BFAR, BHLHE40, BRD3,
CA12, CABIN1, CACNA1H, CACNG4, CADM1, CAMK2N1, CAMTA1, CASP8AP2, CCND1, CD44, CDH9, CDON, CEBPA, CEBPA-DT, CELSR2, CEMIP2, CENPT, CEP83, CHAD, CHML, CIC, CLCN6, CLK1, CLMN, CNN1,
CNTFR, CORO1B, CPB1, CRIPT, CROT, CST3, CXCL12, DCP2, DDAH1, DDIT4, DDX10, DEF6, DENND5A, DEPTOR, DGAT1, DNAAF1, DNAJC12, DNAL4, DNMBP, DPF3, DSCAM, DSP, DTX4, EFNB1, EGLN1,
EGR3, EIF4A2, ELAPOR1, ELOVL2, ENO2, ENO3, ESYT1, F2RL1, FA2H, FAAP100, FAM114A2, FAM163A, FAM86C1P, FARP1, FAT1, FBXO46, FBXW12, FIG4, FKSG49, FLJ12151, FLNB, FLVCR2, FN1, FOS, FRK,
FRYL, FURIN, FXYD3, FZD3, GAA, GAB2, GARRE1, GBE1, GEMIN8, GHR, GID4, GMPR, GNL1, GNPDA1, GOLGA8A, GPR137B, GRB7, GSAP, GSTM3, GUSBP1, GYS1, HAUS2, HDGFL2, HMGCR, HPN,
HPSE, HSD17B11, HSPA1A, HSPA1B, HSPA2, HTR5A, IGBP1, IGF2R, IGFBP4, IRS2, JAK1, JAK2, JMJD4, JUN, KATNBL1, KCNH4, KCTD7, KDM5B, KIAA0319L, KIAA1217, KIFAP3, LAMB2, LAMC1, LHX6, LILRP2,
LMAN2L, LOC642533, LOC728896, LPCAT1, LPGAT1, LRBA, LRP5, MACF1, MAFF, MAGED2, MAN2A1, MAOA, MAP6D1, MAT1A, MBD5, MCCC2, MDN1, MED15, MED23, MGP, MINDY1, MITF, MKRN1, MORN1, MPRIP,
MUC1, MVP, MXI1, MYBL1, MYC, MYL5, MYO18A, NACA4P, NAT10, NAT9, NAV2, NCAPD2, NCF2, NDRG1, NDRG4, NETO2, NMRK1, NOTCH2NLA, NPY1R, NPY5R, NR5A2, NRIP1, NUCB2, NUP210, NUP42,
NXPH3, NYNRIN, OBSL1, P2RX1, P4HA1, PAIP2B, PCBP3, PFKFB3, PFKP, PHKA1, PIK3R2, PITPNC1, PLA2G4C, PLAAT3, PLAC1, PLAT, PLCB3, PMAIP1, PODXL, POLR1G, POP1, PPP1R26, PPP1R3C, PPT2, PRKX,
PROS1, PRPF8, PRSS23, PTGES, PXDN, RAB11FIP5, RAB31, RAB40C, RAPGEFL1, RASA4, RASA4CP, RASGRP1, RBM38, RET, ROBO3, RPL17P36, RPL31P18, RRAGD, RSBN1, S100A7, SCUBE2, SEC14L5, SEMA3B, SEMA4D, SERPINA3,
SERPINA5, SETD5, SETX, SEZ6L2, SFXN3, SGK3, SH3YL1, SHC2, SIAH2, SLC10A3, SLC19A2, SLC1A2, SLC22A5, SLC24A2, SLC24A3, SLC26A2, SLC29A3, SLC38A2, SMARCC2, SNAPC1, SORL1, SOX3, SOX9, SPAG4, SPANXB1,
SPATA7, SPEN, SPIN2B, STC1, STC2, STK25, STX5, STXBP1, SUSD4, SUSD6, TAC3, TAS2R1, TBC1D1, TBX21, TESMIN, THBS3, THBS4, THSD4, TIMP3, TIPARP, TLCD3A, TMCO6, TMEM131, TMEM164, TMEM260,
TMEM39A, TMEM41B, TPP1, TRIM52, TRRAP, TUBA3D, UGT2B17, URB2, VEGFA, VLDLR, VTN, WBP2, WEE1, WWC3, ZBTB10, ZBTB18, ZFC3H1, ZFP36, ZMYM3, ZNF106, ZNF12, ZNF160, ZNF185, ZNF318, ZNF516,
ZNF528, ZNF573, ZNF606, ZNF667, ZRSR2P1, ZSCAN26

Down-regulated or lower (269):
ABCB4 ABCC4 ABLIM1 ACAT2 ACTG2 ADAM2 ADD3 AGAP1 AKR1C1 AKR1C2 ALAD AMIGO2 ANKRD11 ANXA2P1 ANXA3 AP3D1 ARHGDIG ARL4A ARRB1 ATXN7L1 ATXN7L3B AUNIP B4GALT3 BAG4 BAMBI
BARX2 BCAS3 BIK BMAL2 BMPR1B BRIP1 C21orf91 C2CD2 CAAP1 CAB39L CALML5 CASQ2 CCDC92 CCNE2 CCNO CDC45 CEACAM6 CEL CENPBD2P CENPN CENPS CFP CGRRF1 CHAF1A CHEK1
CHM CLIP4 CLP1 COL21A1 COL9A2 COMT CTNND2 CTSL CUTC CXCL10 CYB5R4 CYP26A1 DAB2 DCAF16 DCK DDB2 DEF8 DHX35 DHX9 DNAJC17 DNAJC24 DNAJC9 DRC8 DRD1 DSPP
DUSP4 DYRK4 ECHDC1 EFNB2 EHF EIF2AK2 ELF5 EPS8 ERMAP EXOC5 FABP5P2 FADS1 FADS2 FAM110B FANCE FEZF2 FGD6 FKBP11 FSTL4 GAD1 GAGE5 GCFC2 GINS4 GK3 GLTP
GMPPB GNAZ GOLT1B GPATCH2 GPD2 GPR39 GRB14 GSR H2AJ HADHAP1 HBG1 HERC6 HIRA HOXB9 HOXC8 HSD17B1 HSPA14 HSPBP1 IFIT1 IFIT2 IFIT3 IFIT5 IFRD2 IGF2BP2 IGFBP5
IGHG3 IL10 IL36R IP6K2 JHY KCNIP1 KCNQ3 KCTD20 KCTD9 KIAA0508 KIF3B KITLG KLK11 KNG1 KRT17 KRT81 KYNU LAG3 LCP1 LIG4 LINC00963 LINC01587 LMO3 LOC100129361 LOC642732
LOC651198 LOC728320 LOC732360 LRFN4 MAP1LC3C MAPK12 MDK MDM4 METTL18 MLLT11 MN1 MPZ MZB1 NAA15 NACC2 NBEA NCALD NEK11 NME5 NR1D2 NUAK1 NUBP1 OAS1 OASL ODC1
OIP5 ORC6 P2RY6 PADI3 PARP12 PARP8 PCDH8 PCDHB3 PCDHB6 PCIF1 PDSS1 PHEX PIR PLEKHA1 PLS3 POLR3F POU2F1 PPP1R10 PPP2R3C PPP4R3B PRKAB2 PTPN4 QPRT R3HCC1 R3HCC1L
RAB35 RAB8B RAD54B REPS2 RGCC RIGI RIPK1 RMC1 RNF126 RNF141 ROR2 RPE RPS6KC1 RSAD2 S100A8 SAMD9 SAMHD1 SCG5 SDS SERHL SERHL2 SIK1 SLC12A2 SLC18A2 SLC30A1
SLC61A1 SLC6A9 SLC7A2 SMAGP SMARCB1 SOCS2 SOX2 SPINK4 SRR SRSF6 ST8SIA4 STEAP4 SYBU SYN3 SYTL2 TAF9B TAS2R4 TENT2 TET3 TGFB3 TGFBR1 TM4SF5 TM6SF2 TMEM140 TMEM183A
TMEM267 TNFAIP3 TNFRSF11B TNFSF10 TPST1 TRIM16L TSSC4 TTLL7 UBE2G2 UBE2V2 UBE2W UNC119B USP18 VCPKMT VTCN1 WDR73 YJU2 ZBTB3 ZNF480

Gene list: BMS-754807 GSE33366 mcf7:305
Study: GSE33366
